# GSE169155_3_v_2_acetaminophen_mouse

Organism: Mus musculus (genes given as human orthologs)
Source: Harmonizome dataset RummaGEO Drug Perturbation Signatures
Set type: drug perturbation
Association: gene-drug perturbation associations by differential expression of gene following drug perturbation
Measurement: gene expression by RNA-seq

wildtype id apap strain c57bl/6 sex male intraperitoneal injection liver group chronic vs alkbh8def id saline strain c57bl/6 sex male intraperitoneal injection liver group chronic (RummaGEO, )

Increased expression (111):
LAP3, NSDHL, ACACB, TUFT1, MANF, SHLD2, HAAO, CHRNA4, CYB5B, EFNA3, LETM1, ACSL5, CAMK1D, PELO, C6, RTN4IP1, FADS2, LACTB2, LHPP, ANKS4B, GOT1, MID1IP1, TACC1, CS, ZNF628,
OMD, HES6, CREM, PDHX, ACSS2, APEX2, MCM10, EGFR, SC5D, PDHB, SUCNR1, GPD2, PYGL, TRHDE, SEL1L3, PAOX, GABBR2, SEC13, OLFM3, NR1D1, PNPLA7, PDILT, GRB14, NSD3, CD7,
ME1, USP14, HSPA5, FADS1, NSMF, AASDHPPT, LIFR, FH, NUDT7, CYP27A1, RBM12, IRX1, SERPINA12, GASK1A, LACTB, HSD17B7, UBLCP1, TASP1, GLUL, CES3, ATG13, NSUN2, ELOVL5, TEKTIP1, TTC39C,
HSPA4, THOC5, SLC1A2, CA3, OLIG1, RDH11, ORC4, WDTC1, PHAF1, SUSD4, ACLY, LRRC15, FOXK2, CYP2U1, RBBP4, CBS, MPG, VPS37A, TUT7, ELOVL2, MME, BYSL, DIP2C, TRMT10C, LTV1,
MYO6, CYCS, SRD5A1, CRNKL1, TM7SF2, ADCY1, FASTKD4, DDX50, HCCS, ALAS2, OTC

Decreased expression (112):
ABCD2, ACAD10, ACCS, ADAM32, AFP, AGT, ALDH1B1, APCS, APOA4, AQP3, ASRGL1, BEX2, BSG, C1orf146, CALN1, CAMK2A, CBR1, CCL24, CD63, CP, CRACD, CTNNBIP1, CTPS2, CTSC, CTSD,
CUX2, CYP39A1, DMKN, DYNLL1, EID1, ELMOD3, ERP27, FAM131C, FAM163B, FAM234B, FGL1, FHL3, FMO1, FMO2, FMO3, GAL3ST1, GATA6, GPAT3, GPX3, GRN, HEXA, HGFAC, HOXA7, HP, HRG,
HYCC1, ID1, ILDR2, INHA, INHBB, ITGB5, ITIH4, LCN2, LGALS2, LRG1, LYPD5, LYVE1, MAN2B2, MARCO, MFGE8, MMP14, MOK, MTHFD1L, MTNR1B, NKAIN3, NMRK2, NPM2, OSBPL3, OSBPL7, PCK2,
PDK4, PLD3, PON1, PRG4, PSAP, PSAT1, PTGR1, RAD51B, RASL11B, RDH5, RORC, RRAD, SARDH, SHISA8, SIX3, SLC15A4, SLC16A5, SLC39A5, SLC48A1, SMIM24, SPIRE2, SPTBN4, SRXN1, STAP1, STMN1,
TANGO2, TMC3, TMEM176A, TMEM176B, TMPRSS2, TREH, TRIM24, TROAP, TSPAN4, VPREB3, WNT5B, ZNF3

Study: GSE169155
Link: https://rummageo.com/term-search?q=GSE169155
